Set: BRD-K23875128_Rho kinase inhibitor III [rockout]_HCC515_6.0_h_10.0_um
Species: Homo sapiens
Database: Harmonizome dataset LINCS L1000 CMAP Signatures of Differentially Expressed Genes for Small Molecules
Set type: small molecule perturbation
Association: gene-small molecule associations by differential expression of gene following small molecule perturbation
Measurement: gene expression by L1000 assay

Increased expression (56):
- SELENBP1 (selenium binding protein 1)
- NFKBIA (NFKB inhibitor alpha)
- CDC42 (cell division cycle 42)
- CHST15 (carbohydrate sulfotransferase 15)
- C3 (complement C3)
- S100A8 (S100 calcium binding protein A8)
- MTSS1 (MTSS I-BAR domain containing 1)
- PRKCD (protein kinase C delta)
- IGLL3P (immunoglobulin lambda like polypeptide 3, pseudogene)
- PRUNE2 (prune homolog 2 with BCH domain)
- OSBPL10 (oxysterol binding protein like 10)
- TXNIP (thioredoxin interacting protein)
- NUPR1 (nuclear protein 1, transcriptional regulator)
- ASS1 (argininosuccinate synthase 1)
- IGFBP2 (insulin like growth factor binding protein 2)
- DDC (dopa decarboxylase)
- DEPP1 (DEPP autophagy regulator 1)
- TCF7L2 (transcription factor 7 like 2)
- RGCC (regulator of cell cycle)
- OSR2 (odd-skipped related transciption factor 2)
- S100A14 (S100 calcium binding protein A14)
- CLDN7 (claudin 7)
- MAOA (monoamine oxidase A)
- CSTA (cystatin A)
- CLDN3 (claudin 3)
- SCNN1A (sodium channel epithelial 1 subunit alpha)
- MUC1 (mucin 1, cell surface associated)
- ACKR3 (atypical chemokine receptor 3)
- CEBPD (CCAAT enhancer binding protein delta)
- AQP3 (aquaporin 3 (Gill blood group))
- PHKA1 (phosphorylase kinase regulatory subunit alpha 1)
- SIK1 (salt inducible kinase 1)
- TSC22D3 (TSC22 domain family member 3)
- PER1 (period circadian regulator 1)
- 1060P11.3
- LOX (lysyl oxidase)
- KLF6 (KLF transcription factor 6)
- RGS2 (regulator of G protein signaling 2)
- LOC100505650
- CRYBG1 (crystallin beta-gamma domain containing 1)
- DNAJC15 (DnaJ heat shock protein family (Hsp40) member C15)
- SLC2A5 (solute carrier family 2 member 5)
- EIF5A (eukaryotic translation initiation factor 5A)
- ZBTB16 (zinc finger and BTB domain containing 16)
- EGFR (epidermal growth factor receptor)
- IGL (immunoglobulin lambda locus)
- COL11A1 (collagen type XI alpha 1 chain)
- SPINT2 (serine peptidase inhibitor, Kunitz type 2)
- SRD5A1 (steroid 5 alpha-reductase 1)
- FKBP5 (FKBP prolyl isomerase 5)
- ZFP36 (ZFP36 zinc finger CCCH-type)
- FOXN3 (forkhead box N3)
- DDIT4 (DNA damage inducible transcript 4)
- NOL3 (nucleolar protein 3)
- AEBP1 (AE binding protein 1)
- MYO1B (myosin IB)

Decreased expression (45):
SQSTM1, ETV5, IER3, TUBB2A, ENC1, NAV3, LMO4, FOSL1, ARL4C, TRIB2, CHI3L1, SPRED2, PRNP, CXCL8, UCHL1, KDM3A, DUSP6, DUSP4, BCAT1, CSRP1, PLK2, LIF, MDK, SMAD3, HSPA1A,
LGALS3, LRIG1, SLC12A2, RGL1, SCYL3, HBEGF, HOMER1, NR2F1, CCL2, EGR2, PHLDA1, RELB, MAFF, HES1, ID4, CADM1, EGR3, HOXB2, SPRY2, NPY
